CPC002 HCC515 6H-gliquidone-10.0
Homo sapiens, Enrichr library LINCS L1000 Chem Pert

Set type: genes differentially expressed after treatment with a drug or compound
Resource: https://clue.io/

Up-regulated or higher (64):
ABCA4 ADAMTS2 AGO2 AKR1C1 ANO10 APOE ARFRP1 ARID4B ASMT ATN1 ATP2C1 ATP6AP2 ATP6V0A1 ATXN7L1 AUP1 B4GALT1 BICD2 C6orf120 C6orf47 CA12 CAD CBLB CD27 CD8B CEP104
CHCHD7 CLDN18 CLOCK CMPK1 CPNE3 CXCR5 DICER1 DTNA EXT1 FN1 GBX2 GCAT GJB3 GOSR2 GPRASP3 HAVCR1 HES1 HTR3A IMPDH1 INF2 KARS1 KCNMA1 KDM4A KLF9 MAGOHB
OPA1 PAIP1 PDIA5 PGAM1 PPP2R5B RALA RPS6KB1 RTN3 SPIDR ST6GAL1 STAMBP TLE6 ZNF329 ZNF335

Down-regulated or lower (38):
- ABCB6 (ATP binding cassette subfamily B member 6 (LAN blood group))
- ABR (ABR activator of RhoGEF and GTPase)
- ALG13 (ALG13 UDP-N-acetylglucosaminyltransferase subunit)
- ANAPC5 (anaphase promoting complex subunit 5)
- AP3S2 (adaptor related protein complex 3 subunit sigma 2)
- APLNR (apelin receptor)
- APOA1 (apolipoprotein A1)
- ARAP2 (ArfGAP with RhoGAP domain, ankyrin repeat and PH domain 2)
- ARHGAP33 (Rho GTPase activating protein 33)
- ATF7IP (activating transcription factor 7 interacting protein)
- ATP2B1 (ATPase plasma membrane Ca2+ transporting 1)
- B4GALT7 (beta-1,4-galactosyltransferase 7)
- BAG4 (BAG cochaperone 4)
- BMP7 (bone morphogenetic protein 7)
- C6orf62 (chromosome 6 open reading frame 62)
- CD163 (CD163 molecule)
- CD81 (CD81 molecule)
- CHD3 (chromodomain helicase DNA binding protein 3)
- CTBP2 (C-terminal binding protein 2)
- CXCR4 (C-X-C motif chemokine receptor 4)
- CYP4F3 (cytochrome P450 family 4 subfamily F member 3)
- ELK4 (ETS transcription factor ELK4)
- FAM149B1 (family with sequence similarity 149 member B1)
- GZMK (granzyme K)
- ITSN2 (intersectin 2)
- KDELR2 (KDEL endoplasmic reticulum protein retention receptor 2)
- KLHL20 (kelch like family member 20)
- LAMB4 (laminin subunit beta 4)
- LHPP (phospholysine phosphohistidine inorganic pyrophosphate phosphatase)
- LINC00472 (long independently transcribed non-coding RNA 472)
- OGFRL1 (opioid growth factor receptor like 1)
- OPRM1 (opioid receptor mu 1)
- PAN2 (poly(A) specific ribonuclease subunit PAN2)
- RREB1 (ras responsive element binding protein 1)
- TIPARP (TCDD inducible poly(ADP-ribose) polymerase)
- TMT1A (thiol methyltransferase 1A)
- TP53BP1 (tumor protein p53 binding protein 1)
- TRAM2 (translocation associated membrane protein 2)
